# CPC004 VCAP 24H-erythromycin estolate-10.0

Organism: Homo sapiens
Source: Enrichr library LINCS L1000 Chem Pert
Set type: genes differentially expressed after treatment with a drug or compound
Resource: https://clue.io/

Up-regulated or higher (29):
ETS2 NOTCH1 CBFA2T2 CHMP2B CDK2 GMNN BRCA2 CLPX CHRDL1 APOC4 DAG1 EP400 ARHGAP28 DLGAP1 CIZ1 GNB5 PTGER4 CA12 CDC45 MSH6 CLTA OR10J1 SPP1 DNAJC9 GHR
ASGR2 TMEM258 NAXD CACYBP

Down-regulated or lower (3):
BCKDHB NR4A2 TM4SF1
